Organism: Rattus norvegicus
Source: Enrichr library DrugMatrix
Set type: genes differentially expressed in rat or human cells and tissues after a compound
Resource: https://ntp.niehs.nih.gov/drugmatrix/

Up-regulated or higher (274):
Abcb10, Abcc1, Abcc4, Abi1, Abtb2, Acsl1, Adap2, Add3, Adipor2, Adora3, Agtrap, Ahdc1, Ak3, Akap4, Alcam, Ankra2, Anp32a, Arhgef12, Asxl1, Atp2b1, Atp6v1a, Atp6v1c1, Avpr2, Baat, Bach1,
Banf1, Bckdhb, Bcr, Bend5, Bmpr1a, Bmpr2, Brd2, Ca2, Camk2g, Camk2n1, Capn15, Casr, Cavin1, Cbx6, Ccdc86, Ccng1, Ccnt2, Cd47, Cdc42, Cdc50a, Cdk19, Cdkn1c, Chd4, Chst10, Cideb,
Cisd2, Clcn1, Clcnka, Cldnd1, Clic2, Cnot8, Copz1, Cpd, Cpne3, Creg1, Csde1, Ctsl, Cul3, Cxxc5, Cyp1a1, Cyp26b1, Dao, Dapk1, Dcn, Ddx24, Ddx6, Desi2, Dgkg, Dkc1, Dnajc3,
Dusp2, Dyrk2, Ednrb, Eif3a, Enpep, Enpp1, Eps8, Erg, Espn, Etv5, F5, Faap24, Fbxo9, Foxa3, Fst, Fth1, Fyttd1, Galm, Galnt2, Gapvd1, Gclc, Gda, Gga3, Glod5, Glul,
Gpatch8, Gpr21, Hand1, Hao2, Hectd1, Hip1, Hipk2, Hmga2, Hrg, Hspa5, Hspa8, Id4, Igfbp5, Ikzf5, Il6st, Inhbe, Ints13, Ipmk, Irf2bpl, Isg20l1, Itm2c, Jade1, Jmjd1c, Kcna2, Kdm5b,
Klf4, Klf6, Klf7, Klf9, Kmt2e, Kmt5a, Lamp2, Lman1, LOC682217, Lrp6, Maf, Mag, Magt1, Map3k12, Marcks, Mau2, Mecom, Med1, Mef2a, Mgat3, Mgll, Mmp2, Mpp1, Mrpl16, Mrpl18,
Mrpl43, Mrpl45, Mrps5, Msi2, Msl2, Mtarc2, Mtdh, Mtmr9, Mxd4, Myo9b, Ndufb8, Nf1, Nfib, Nlgn2, Nptxr, Nr2f2, Nt5e, Nup214, Oxr1, Pabir1, Paics, Palm2akap2, Pals1, Papola, Pcmtd2,
Pdgfa, Pdlim5, Pdpk1, Pecr, Perp, Pgap2, Pgap6, Pkd2, Plpp3, Popdc2, Ppargc1a, Ppp3ca, Ppp4r3a, Prelid1, Prlr, Prpsap2, Psma4, Psmd4, Pts, Pum1, Pxmp4, Qki, Rab8b, Rabl6, Rai14,
Rassf5, Rbbp7, Rbm25l1, Rbms3, Rbsn, Rcor1, Rhoa, Rnf166, Rnls, Rpp14, Rps17, Rps19, Rps3a, Rrp7a, S100b, Sars1, Sat2, Sc5d, Scn4a, Secisbp2l, Septin4, Sert1, Sertad2, Slc17a5, Slc22a12,
Slc25a30, Slc4a1, Slc4a4, Slk, Smad5, Son, Spon1, Srrm2, Stat3, Stt3b, Dst, Syt17, Tacr1, Tcf4, Thnsl2, Tmed7, Tmed9, Tmem256, Tmlhe, Tnpo3, Tns1, Tob2, Top1, Tor1aip1, Trappc5,
Trio, Trrap, Tsc22d4, Tsn, Txnip, Ube2b, Ube2g1, Usp2, Usp7, Utp3, Uty, Vapb, Vps51, Wbp1l, Wdfy1, Wdr37, Wipf1, Wsb2, Ybx1, Zbtb7a, Zcchc7, Zdhhc20, Zfp36l1, Zfp462

Down-regulated or lower (326):
Tagln2, RGD1564906, Slc38a2, Lactb2, Ndrg1, Atp5po, Prdx1, Slc22a18, Inmt, Immt, Dpp4, Gsta2, Snx6, Rtl8a, Rpl29, Nek7, Acta2, Haao, Dusp7, Ppp2r1b, Srsf5, Btg2, Eci3, Pmpca, Fos,
Mrps33, Eif4g2, Tbca, Cryz, Dusp3, Rbp1, Dhtkd1, Akr1a1, Bkgd, Chpt1, Slc19a1, Rin2, Apcs, Snx3, Cycs, Galnt11, Tfrc, Rps15, Pccb, Cltrn, Tff3, Ldha, Sparc, Akr7a3, Cops2,
Plekhb2, Nudt4, Psat1, Hadhb, Pah, Umod, Scoc, Ndufa5, Sdhb, Cisd1, Psma1, Plpbp, Rab11a, Csrp1, Pnrc2, Smim7, Cxcl12, LOC690109, Calb1, Stmn1, Rps8, Selenbp1, Vps29, Slc22a2, Lrp2,
Upb1, Fermt2, Echdc2, Mdh2, Pole4, Ndufaf8, Dram2, Fmo3, RT1-Da, Rpl39, Mgp, Dnaja2, Aldh3a2, Ndfip1, Plac8, Cyp4a8, Nit2, Acadm, Atp6v1f, Ak4, Clpx, Ahcy, Tmed2, Rab29, Pcbp1,
Fbp1, Ccni, Acox1, Pgam1, Tgm2, Acadl, Comt, Rab17, Serf2, Rps11, Ciapin1, Stard7, Tmed10, Rack1, Ndufb10, Pnpla2, Ugdh, Anpep, Tpm4, Atp5f1c, Rnasek, Vdac3, Pnp, Sub1, Txn1,
Cib1, Bsg, Bzw1, Decr1, Vdac2, Ldhal1, Gstp1, Mrps23, Atp5mc2, Canx, Rnf5, Idh3g, Rraga, Cdo1, Atp5pb, Cops9, Degs1, Klk1b3, Ldhb, Dio1, Plau, Marchf6, Bmal1, Mpc1, Zfp36,
Cmpk1, Hprt1, Ppp1cb, Rbm39, Acsm2, Ankrd13c, Abhd17c, Ptgr2, Cs, Ssr2, Pgk1, Rpl10, Furin, Ehd1, Mdh1, Tsc22d1, Selenop, Lrpap1, Aadat, Sumo3, Ndufa10l1, Pnrc1, Dlat, Tubb4b, Pttg1ip,
Arf4, Anapc5, Tuba1b, Agxt2, Rps20, Mif, Fhl1, Ppp1cc, Gclm, Taldo1, Nme2, Rpl6, Lamtor1, Sdcbp, Gamt, Rida, Gpx3, Slco1a1, Snw1, Cotl1, Hmgn1, Crtap, Cd74, Micos10, Trim28,
Hbs1l, Atp5mc1, Ivns1abp, Me1, RGD1561181, Selenof, C1qbp, Cd63, Gdi2, Dpp7, Atp6ap2, Hnrnpk, Adss2, Coa5, Anxa1, Cyb5a, Tmbim6, Atp5mc3, Sod1, Acp5, Ppp2ca, Adi1, Acaa2, Nedd8, Pcca,
Cnn3, Egf, Cltc, Acy1, Sptbn1, Epcam, Slc3a1, Prdx2, Gsta3, Nap1l4, Hnmt, Mrfap1, Cox5a, Ctbp1, Serp1, Cux1-ps1, Btbd2, Btf3, Cox7a2l, P4hb, Rps6, Retsat, Etnk1, Nrep, Txndc15,
Acsl3, Ip6k1, Hadh, Calm3, Acad8, Hsd11b2, Defb1, Ezr, Atp5f1d, Cox7b, Cndp1, Rmnd5a, Oxa1l, Snx5, Ndufs7, Abhd14b, Clta, Rheb, LOC685548, Ranbp1, Tram1, Gstt3, Dcxr, Tubb5, Nherf1,
Sdhd, Spcs3, Myh9, Ndufb5, Fmo1, Psph, Atp5f1a, Cmbl, Msrb1, Slc25a10, Fxyd2, Raly, Ibsp, Gatm, Trap1, Cpeb4, Btbd1, Hsbp1, Iah1, UGT1A6, Uqcrc2, Rpsa, Dstn, Kiaa1191, Bri3,
Npc2, Samm50, Calm2, Ces1c, Fahd1, LOC103690178, Tpt1, Hspe1, Atp1b1, Nnt, Slc37a4, Uso1, G6pc1, Aldh6a1, Slc25a3, Wdr1, Ccn2, Gabarap, Gpm6a, Ndufv2, Ninj1, Ethe1, Kgd4, Sec11a, Plbd2,
Tst

Set: Rifampin-99 mg/kg in CMC-Rat-Kidney-3d
